Gene set: APH1A
Organism: Homo sapiens
Source: Harmonizome dataset CM4AI KOLF21J CRISPRi Gene Perturbation Atlas
Set type: gene perturbation
Association: gene-gene perturbation associations by differential expression of gene A following perturbation of gene B
Measurement: gene expression by RNA-seq
APH1A gamma secretase subunit. This gene encodes a component of the gamma secretase complex that cleaves integral membrane proteins such as Notch receptors and beta-amyloid precursor protein. The gamma secretase complex contains this gene product, or the paralogous anterior pharynx defective 1 homolog B (APH1B), along with the presenilin, nicastrin, and presenilin enhancer-2 proteins. The precise function of this seven-transmembrane-domain protein is unknown though it is suspected of facilitating the association of nicastrin and presenilin in the gamma secretase complex as well as interacting with substrates of the gamma secretase complex prior to their proteolytic processing. Polymorphisms in a promoter region of this gene have been associated with an increased risk for developing sporadic Alzheimer's disease. Alternative splicing results in multiple protein-coding and non-protein-coding transcript variants. [provided by RefSeq, Aug 2011] (NCBI Entrez Gene Database, 51107)

Increased expression (216):
SCGB3A1, THRSP, TNFRSF9, OR13C4, MS4A14, TNS4, LCN12, SLC28A3, CPB1, TMEM89, ADGB, PECAM1, CAMP, PDIA2, PCDHGB3, EPB42, SKOR2, GJB5, PAX3, XCL1, SLC30A2, SOWAHB, COPZ2, ADAT3, DEFB123,
TAS2R42, ANXA1, PF4V1, GREM1, TGM7, TGM4, ADRA1B, TEX38, DBH, MMRN1, LONRF3, S100A1, MMP20, LOC102724877, STAP1, SGCA, PCDHGA11, DHRS9, TSSK1B, PTPN7, CIMIP4, TLE7, GBP6, ST6GALNAC1, ST6GALNAC2,
OTOR, FMOD, SLC2A5, MAGIX, NDP, MYOCOS, TMEM270, PRR20G, TBC1D3I, WASH8P, LOC124903372, SMIM31, ACP4, STPG3, CFAP107, H2AC1, HNF1A, IL16, SBSN, SBK3, SIX3, INHBC, XAF1, CSNK2A2IP, GNLY,
ENTHD1, IL22RA2, PRICKLE4, HABP2, FABP9, PIWIL3, SEMA3G, TFEC, ADGRG1, C10orf67, CCR6, TEX101, PCDHB11, LIPF, CX3CL1, THTPA, MAB21L2, POU2AF1, FIBIN, TTC9B, PCDHGA3, LMOD2, SERPINA5, HRCT1, CLEC4E,
CPA2, MUCL1, HHATL, CXCR6, CYSLTR1, CYP1A1, C2orf66, KLF1, SLC7A9, SPO11, PDZRN4, SST, KCNA5, IL27, OTP, CLEC18A, C22orf31, DRC7, MB, OR52N1, GPR149, RGS4, IZUMO1R, UTS2B, ROPN1,
FGR, TPPP2, CLEC9A, SCNN1B, GSTA2, DLX1, PTPN20, EBF2, FBXO39, KCNA6, CCL27, PRRX1, NXNL1, MC5R, TMIGD3, OR9Q1, SHOX2, GIMAP2, ADGRA1, UBQLNL, GRAPL, ENDOU, GPBAR1, PPEF2, POU3F3,
SMIM22, DNAJC22, MYH7B, SLC35D3, NAAA, ADCY9, RGS11, RPL3L, SCFD1, CHURC1, RGS16, SLC5A4, SEC31B, MATR3, PRRC2B, CDCA4, BEAN1, ATXN2L, ATP11A, CMSS1, SLC16A8, RASGRF1, LCP2, SLC4A9, PTGER4,
CDH2, NLE1, CROCC, CLIP1, SUMF2, ATXN1, SEMA6B, DDX25, TNRC6A, F2RL1, BRD9, LEP, TLR7, SMPD3, BAHCC1, GSTZ1, TAOK3, SH3BP1, ARTN, FTO, CXCL2, ERAP1, ZNF385B, ARHGAP19, ANKAR,
SATL1, GDI1, TNNT2, TAS2R4, DHX15, PKD2, NCALD, SH3KBP1, RAB23, COL4A5, ASPN, CHPF, MYBBP1A, ATL2, LYSET, AGFG2

Decreased expression (127):
- MUC6 (mucin 6, oligomeric mucus/gel-forming (gene/pseudogene))
- SNX17 (sorting nexin 17)
- LY6G5B (lymphocyte antigen 6 family member G5B)
- SYTL4 (synaptotagmin like 4)
- PSORS1C1 (psoriasis susceptibility 1 candidate 1)
- DCAF12L2 (DDB1 and CUL4 associated factor 12 like 2)
- OR51M1 (olfactory receptor family 51 subfamily M member 1)
- MYPN (myopalladin)
- ARHGAP23 (Rho GTPase activating protein 23)
- FXYD3 (FXYD domain containing ion transport regulator 3)
- TMEM79 (transmembrane protein 79)
- DRC5 (dynein regulatory complex subunit 5)
- CACNA1I (calcium voltage-gated channel subunit alpha1 I)
- LURAP1L (leucine rich adaptor protein 1 like)
- RGPD3 (RANBP2 like and GRIP domain containing 3)
- CCDC17 (coiled-coil domain containing 17)
- HIPK4 (homeodomain interacting protein kinase 4)
- LRRC61 (leucine rich repeat containing 61)
- BRICD5 (BRICHOS domain containing 5)
- SLC22A25 (solute carrier family 22 member 25)
- GPX2 (glutathione peroxidase 2)
- APBB1IP (amyloid beta precursor protein binding family B member 1 interacting protein)
- SFR1 (SWI5 dependent homologous recombination repair protein 1)
- CES4A (carboxylesterase 4A)
- CPLANE2 (ciliogenesis and planar polarity effector complex subunit 2)
- FNDC8 (fibronectin type III domain containing 8)
- PENK (proenkephalin)
- EPPIN (epididymal peptidase inhibitor)
- TBX1 (T-box transcription factor 1)
- PLA2G2C (phospholipase A2 group IIC)
- SIDT1 (SID1 transmembrane family member 1)
- NOTCH2NLB (notch 2 N-terminal like B)
- PIGQ (phosphatidylinositol glycan anchor biosynthesis class Q)
- POLR2G (RNA polymerase II subunit G)
- ICOSLG (inducible T cell costimulator ligand)
- ADAM21 (ADAM metallopeptidase domain 21)
- RNPEP (arginyl aminopeptidase)
- CACNG5 (calcium voltage-gated channel auxiliary subunit gamma 5)
- APH1A (aph-1A gamma-secretase subunit)
- ZBTB12 (zinc finger and BTB domain containing 12)
- REL (REL proto-oncogene, NF-kB subunit)
- CR1L (complement C3b/C4b receptor 1 like)
- TRPM7 (transient receptor potential cation channel subfamily M member 7)
- LAMA4 (laminin subunit alpha 4)
- RPL21 (ribosomal protein L21)
- VDAC1 (voltage dependent anion channel 1)
- HELZ (helicase with zinc finger)
- IGFBP3 (insulin like growth factor binding protein 3)
- MTA2 (metastasis associated 1 family member 2)
- H3C1 (H3 clustered histone 1)
- SETD2 (SET domain containing 2, histone lysine methyltransferase)
- DTL (denticleless E3 ubiquitin protein ligase adapter)
- CDC37 (cell division cycle 37, HSP90 cochaperone)
- NDUFB4 (NADH:ubiquinone oxidoreductase subunit B4)
- ARHGAP21 (Rho GTPase activating protein 21)
- TXNRD1 (thioredoxin reductase 1)
- ATP9B (ATPase phospholipid transporting 9B)
- LRRN2 (leucine rich repeat neuronal 2)
- RASGRF2 (Ras protein specific guanine nucleotide releasing factor 2)
- TENT5D (terminal nucleotidyltransferase 5D)
- GNG8 (G protein subunit gamma 8)
- CCHCR1 (coiled-coil alpha-helical rod protein 1)
- ZCRB1 (zinc finger CCHC-type and RNA binding motif containing 1)
- F5 (coagulation factor V)
- DNAAF19 (dynein axonemal assembly factor 19)
- CD27 (CD27 molecule)
- PLK5 (polo like kinase 5 (inactive))
- FNBP4 (formin binding protein 4)
- ADRA2A (adrenoceptor alpha 2A)
- ERVV-2 (endogenous retrovirus group V member 2, envelope)
- KCNK13 (potassium two pore domain channel subfamily K member 13)
- SYCP3 (synaptonemal complex protein 3)
- ZNF704 (zinc finger protein 704)
- SPATA16 (spermatogenesis associated 16)
- PTPRB (protein tyrosine phosphatase receptor type B)
- ZNF222 (zinc finger protein 222)
- SYT5 (synaptotagmin 5)
- MKX (mohawk homeobox)
- CAPRIN2 (caprin family member 2)
- RHOV (ras homolog family member V)
- ZDHHC11B (zDHHC palmitoyltransferase 11B (putative))
- MTG2 (mitochondrial ribosome associated GTPase 2)
- RCBTB2 (RCC1 and BTB domain containing protein 2)
- MTPAP (mitochondrial poly(A) polymerase)
- CYP2A13 (cytochrome P450 family 2 subfamily A member 13)
- OR2A42 (olfactory receptor family 2 subfamily A member 42)
- TUBA1C (tubulin alpha 1c)
- CBARP (CACN subunit beta associated regulatory protein)
- STMN1 (stathmin 1)
- THYN1 (thymocyte nuclear protein 1)
- HK2 (hexokinase 2)
- PHB1 (prohibitin 1)
- PHF5A (PHD finger protein 5A)
- SCAMP3 (secretory carrier membrane protein 3)
- RGS7BP (regulator of G protein signaling 7 binding protein)
- TRIP4 (thyroid hormone receptor interactor 4)
- PTAFR (platelet activating factor receptor)
- MRPL2 (mitochondrial ribosomal protein L2)
- MCF2 (MCF.2 cell line derived transforming sequence)
- LHX6 (LIM homeobox 6)
- GHRL (ghrelin and obestatin prepropeptide)
- ING2 (inhibitor of growth family member 2)
- PLEKHA7 (pleckstrin homology domain containing A7)
- CDK5RAP1 (CDK5RAP1 mitochondrial tRNA methylthiotransferase)
- TIMM29 (translocase of inner mitochondrial membrane 29)
- RPL3 (ribosomal protein L3)
- CELA2B (chymotrypsin like elastase 2B)
- BSPRY (B-box and SPRY domain containing)
- TRAM1L1 (translocation associated membrane protein 1 like 1)
- F12 (coagulation factor XII)
- NIT1 (nitrilase 1)
- PCGF3 (polycomb group ring finger 3)
- RARS1 (arginyl-tRNA synthetase 1)
- AOPEP (aminopeptidase O (putative))
- TRMT2A (tRNA methyltransferase 2A)
- GSTM2 (glutathione S-transferase mu 2)
- SFT2D3 (SFT2 domain containing 3)
- RTN4IP1 (reticulon 4 interacting protein 1)
- TRAPPC6B (trafficking protein particle complex subunit 6B)
- PDCD6IP (programmed cell death 6 interacting protein)
- AFF4 (ALF transcription elongation factor 4)
- KIRREL2 (kirre like nephrin family adhesion molecule 2)
- METTL18 (methyltransferase 18, RPL3 N3(tau)-histidine)
- OLFM1 (olfactomedin 1)
- DPF3 (double PHD fingers 3)
- MROH6 (maestro heat like repeat family member 6)
- USP35 (ubiquitin specific peptidase 35)
